# ATM knockdown 96h MCF7

Organism: Homo sapiens
Source: Enrichr library L1000 Kinase and GPCR Perturbations
Set type: genes differentially expressed after knockdown, knockout, mutation or overexpression of the named gene
Resource: https://clue.io/

Up-regulated or higher (300):
AAK1, AARSD1, ABCA7, ABHD2, ACOT8, ACTG1, ADAM18, ADAMTS20, ADAR, AFDN, AFF2, AKAP8L, AKAP9, ANKMY1, ANO2, APOL5, APRT, AQP2, ARAP1, ARHGAP33, ARHGEF15, ATG10, ATP6V0A4, ATXN7L1, AVPI1,
B3GAT1, BCL2L14, BSPRY, BTF3, BZW2, C5AR2, C9ORF38, CACNA1I, CAPN10, CCDC40, CCN4, CDK20, CEP162, CFAP410, CFAP45, CHRNA4, CHRNE, CLDN11, CNNM2, CNOT4, COL6A3, COPE, COQ6, CXCR5, CYLC1,
CYP2C9, DCAF13, DCUN1D1, DDR1-DT, DDX21, DELE1, DET1, DMWD, DNAAF1, DNAH6, DRD2, DSTNP2, DTNB, EDRF1, EEF1A1, EEF1G, EIF2B4, EIF3F, ELF3, EMC2, ENGASE, EPB41L5, EPHA5, EPN3, EPS15L1,
ERC1, ESF1, FAM50B, FASTKD4, FDFT1, FFAR3, FICD, FLJ11292, FLJ20712, FMOD, FOXN3-AS2, FRAS1, FUT5, GABRQ, GARRE1, GBA3, GBF1, GEMIN7, GNAT1, GNL3, GOLGA6A, GPATCH4, GPR6, GPX5, GRIA3,
GRIN2C, GRM7, GTF3C2, H2BC4, H2BC7, H4C13, HEMK1, HEXA-AS1, HHIPL2, HIGD1B, HOXC4, HR44, HRH3, HSD3B1, IFNA10, IFNA2, IFRD1, IFT54, IL1RAPL1, INE1, INO80D, INPP5E, INSIG1, KCNA4, KERA,
KIF5A, KMT2D, KRT19P2, KRT8, LOC100128640, LOC100130354, LOC100131510, LOC440792, LOC730101, LRRC37BP1, LSM6, MAGEB4, MAGEL2, MAP2K5, MAPK4, MARCHF5, MAST1, MBD2, MCF2, MEAK7, MEFV, MICA, MLLT10, MMACHC, MMS19,
MPIG6B, MROH9, MRPL20, MRPL35, MRPS11, MRPS18C, MTARC2, MTHFSD, MTO1, MYEF2, NEU2, NEURL1, NFASC, NFIL3, NIPAL3, NOL7, NOTCH3, NOVA2, NPHP4, NR0B2, NRIP2, NTSR2, NXF2, NYX, OCLM,
OPRK1, OR10H2, OR7C1, OSBPL2, PCDHA5, PDE6A, PDGFB, PDZD7, PES1, PEX1, PHF24, PIAS3, PIGQ, PLPP3, POLR2A, POU4F2, PPP2R5A, PRKD1, PRPF3, PRR34, PRX, PSMA4, PTMS, PYHIN1, QARS,
QPCTL, RAB3GAP1, RAB40A, RAD52, RAD54L2, RARB, RBMXL2, RDH16, RECQL5, REN, RESF1, RGS6, RNF126P1, RNF17, ROBO4, RPH3A, RPL13A, RPL23A, RPL24, RPL3, RPL30, RPL37, RPL4, RPL41, RPL6,
RPL7, RPL7A, RPL9, RPLP0, RPS10, RPS13, RPS18, RPS24, RPS27, RPS3A, RPS4X, RRP1, RXFP3, SAA3P, SCARB1, SDK2, SECISBP2, SEMA7A, SIRT5, SLC19A4P, SLC20A2, SLC25A30, SLC25A4, SLC28A1, SLC38A10,
SLC48A1, SLC66A3, SMPD2, SNTG2, SPAG11A, SPAG11B, SPAM1, SPTBN5, SPTLC3, SRPK2, SRSF8, STK38, SYF2, TAF13, TAP2, TAS2R3, TBR1, TBX4, TCP1, TEX41, THAP4, TIMM22, TJP3, TMEM212, TMPRSS15,
TNIP3, TP53AIP1, TPT1, TSNAXIP1, TTC12, TUBA1B, TUBA8, TUBBP5, TWNK, UBC, UBTD1, USP22, VASH1, VPS11, WNT2B, WSCD2, ZBTB35, ZFHX2, ZNF234, ZNF304, ZNF451, ZNF576, ZNF75D, ZSCAN31, ZXDB

Down-regulated or lower (300):
RASSF8, STMN1, CYBRD1, KRI1, NEUROD4, MED16, RTEL1, DMC1, PGAM2, DMTN, PIK3R2, GNS, ADCK2, KMT5A, KRT1, KLHL7, CD6, LRP1B, TM9SF1, SLC10A3, PLK4, RFX3, XRCC1, PAK2, MIS18A,
KCND1, BMP1, NMRK1, EPB41L2, TM7SF3, FRK, AP1AR, KCNQ4, PAPOLG, MEX3D, GLRA1, DCAKD, PCNP, LSR, LARP6, SIX6, OR1A1, PPP1R12B, CTDSPL, FIRRM, BORA, SGCB, CEP97, ALKBH4, PLPBP,
SLC25A21, CDH1, TMEM238L, ZBTB39, SPC25, CDC14A, MAP3K9, INTS12, GPS2, STAU2, MBTPS1, FANCA, CHRNB1, SOS2, RBBP9, BAIAP2L2, TIAM1, CTLA4, TNR, TRIM21, PTCD1, PRIM2, ZNF484, CCNT2, KATNA1,
LOC145678, KIF2A, TLK1, HABP4, CA14, CENPO, NUP62, PRRG2, VPS45, ZNF142, TMPRSS2, LGALSL, ZNF267, KIF13A, LUZP4, DNAJC22, ZNF41, PLA2G2F, RPS6KA4, ADD1, DPF1, GPSM2, ZNF235, PECR, ABHD17A,
CTDSP1, LRRC14, ADAM5, MED25, WNT2, GTF3A, SCRG1, CD226, PFKFB4, ZNF324B, TNPO2, HOXB8, ADRA1A, PARP12, RDH8, POLR3F, CEP72, MAPK1IP1L, CARF, NUP160, DPY19L1P1, MARK2, CANT1, ADAMTSL4, CD46,
CHMP4A, NDUFB2, ITGB5, DNASE2, RNASEH2B, DOCK5, KNTC1, BCL7C, GDF15, PRKD3, NSL1, APH1A, PRODH2, TAF12, CLIP2, PIGH, MIS12, CENPI, WWTR1, CERS6, OPRM1, TLCD3A, TIMELESS, DSCC1, WDR25,
PPP1R17, S100A13, LSM5, EIF4EBP2, IQSEC3, ZDHHC6, CDK2, EFCAB14, IGH, PSME4, CLUHP3, CSTF2T, STX8, ADPRH, DCLK1, LLPH, UQCRH, PRAMEF11, IARS2, HIC1, CDK3, DPEP3, AMBN, TTTY2, BBS7,
ARHGEF9, LOC57399, CNOT2, ZBTB14, NAALADL1, STEEP1, PTPN21, GNL3LP1, COQ10B, GAS2L1, TRD, ROCK1, PIGC, RFC4, PTPN1, OTUB2, HSD17B10, YES1, MTA1, TOR1A, WASHC5, CRCP, THY1, EPHA4, LBR,
PPDPF, GDAP2, CD5, NOCT, NT5DC2, SPOCK1, USP33, STK25, ZNF442, GPR65, ZBTB3, WDR76, SLC41A3, INPP1, VAV2, MCM7, CEP170B, CKMT2, TOP3A, ZNF212, FOXM1, OR12D2, THOC1, LHCGR, TACC1,
FANCC, MYH15, SMARCAL1, FCRL2, CAPN5, PPP1R8, ONECUT2, OGG1, POLQ, PAX7, ATP2C1, CLIC4, C9orf40, H2AX, MKI67, ZNF440, ANAPC1, PLEKHH3, RAD17, LMNB2, GMEB1, C2CD5, HS3ST3B1, ZNF286A, CFL1,
GPATCH1, NOS1, GCC1, SF3A3, TNNI3K, GTF2A1, TRMT9B, BUB1, PGRMC1, BRPF1, UBOX5, PSMB8, NUP85, FRYL, E2F6, GTF2E1, HAUS6, KRT35, CABP5, ZNF83, PDPR, PTGIS, UEVLD, CBLN1, AGO3,
ATF2, MOB1A, STAMBPL1, ZNF343, RPS6, IL25, SPEN, SETMAR, SLC4A1AP, ZNF227, FOXE3, C3orf36, DONSON, RBMY2FP, TMEM109, FGF16, ZNF239, N4BP3, LMTK2, FOXL1, RPS16, PIDD1, L1TD1, SERGEF, C2orf72
